# DAC-013

Organism: Homo sapiens
Source: Enrichr library LINCS L1000 Chem Pert Consensus Sigs
Set type: genes differentially expressed after treatment with a drug or compound
Resource: https://maayanlab.cloud/sigcom-lincs/#/Download

Up-regulated or higher (248):
ABCE1, ACADM, ACTN4, AGTR1, AK4, ALCAM, ALDH1A3, AMD1, ANXA3, AOC1, APEX1, ARG1, ARHGDIB, ARMCX2, ARPP19, ASCL1, ATP5F1D, AURKB, BAZ1A, BEX3, BIRC3, BRIX1, C1QBP, CA12, CAD,
CALB1, CALCA, CALML3, CAMK2N1, CARD10, CCDC85B, CCND1, CD9, CDC6, CDCA4, CDK2AP1, CDK4, CDKN3, CHEK1, CLNS1A, CPOX, CRYBG1, CSRP1, CST7, CTSG, CXCL11, CXCL13, CXCL9, DBF4, DDX3Y,
DGKZ, DKC1, DMAC2L, DNA2, DNAJB1, DSG1, E2F2, E2F5, EED, EFHD2, EHBP1, EIF1AY, EIF4E, EIF5A, ENO3, EPB41L4B, EREG, ETS1, ETS2, EXOSC4, EXOSC5, F12, F2RL1, FABP5, FANCL,
FASTKD3, FBXO11, FEN1, FLG, FLNA, FTO, G0S2, GALNT12, GAS2, GBP1, GLS, HADH, HAUS4, HDGFL3, HMG20B, HNRNPAB, ICAM3, IDH3A, IGF2BP3, IGFBP2, ITGB2, IVNS1ABP, KCTD12, KDM5D, KLF5,
KLHL23, KLK10, KLK11, KLK13, KLK7, KLK8, KRT1, KRT10, KRT14, KRT16, KRT17, KRT81, LGALS2, LGALS3, LGALS3BP, LIG1, LMNB2, LRFN4, LRRC17, LSM6, LSM7, LSP1, LY6D, MAD2L1, MAGEA3,
MAGEA6, MARCKS, MARCKSL1, MBP, MCM3, MCM4, MEX3C, MEX3D, MFAP2, MFSD12, MMD, MRPS12, MRPS30, MTX2, MYC, NARS2, NBEAL2, NDC1, NEFH, NES, NETO2, NFKBIA, NFKBIB, NHP2, NKG7,
NOC3L, NOP16, NR2F1, NREP, NRIP1, NSD2, NUP160, NUP62, NXT1, OGN, PAICS, PAK1, PAK1IP1, PBK, PCNA, PCSK1, PDLIM2, PEG10, PFAS, PFN1, PFN2, PJA1, PKP2, PLBD1, PLEKHJ1,
PLK1, PLP1, PLPP2, PODXL, POGK, POLE2, POLR2I, POLR3G, PPAT, PRMT1, PRPF4, PRPS2, PRR7, PSMD10, PTHLH, PUF60, QDPR, RASIP1, RFC3, RGCC, RNF167, RPS4Y1, RRS1, S100A2, S100A6,
SCGB2A2, SCNN1A, SDHAF3, SERPINB6, SFN, SLC25A11, SLC25A32, SLC25A36, SLC2A5, SLC39A4, SMAD3, SMS, SNX7, SORBS3, SPAG5, SPATA20, SPRR1A, SRM, SST, STX1A, SUB1, TACSTD2, TAF15, TBCB, TFDP1,
TFF1, TFF3, TFRC, TGFB3, THAP12, TM4SF1, TMEM14A, TMEM165, TMPO, TNS3, TOP2A, TPBG, TPD52, TSEN2, TUBB4B, TYRP1, UBE3B, UQCRFS1, USP1, WWTR1, YEATS4, ZNF232, ZYX

Down-regulated or lower (245):
PIP5K1B, MAPK14, TPST1, KDM5A, EPHX1, RNASE6, HDLBP, ATP9A, HLA-DPB1, GLRX, SERPINF1, TXNL4B, TGFBI, SLC46A3, KDM7A, PLIN2, LIMCH1, AKR1C1, ABHD4, SEMA5A, DNAJB9, TRPS1, COL11A1, NUPR1, GALNS,
CRISPLD2, CD14, S100A9, EIF3D, LMO2, CST3, SUSD4, MUC4, MSLN, TLR5, RHOBTB3, SEC31A, CES1, ITM2A, TMBIM1, EPS8, NUCB2, NPL, IL6, ZNF430, SHC1, KCTD5, ZMAT3, ING3, CCN1,
IGFBP5, TXNIP, NPC2, DAB2, FAM117A, OLFML3, IFRD2, MERTK, LYN, CYBB, MKNK1, CD55, HLA-DQA1, BAZ2B, MAFB, UCP2, EDN3, KLHL24, LBH, ARID4B, STUB1, RETREG3, ETV5, HBP1, TXNDC9,
SCPEP1, DDIT3, SPINK1, SYNE1, ERGIC3, ME1, TLR4, KIAA0513, C1S, ERP44, RAP1GAP, NDNF, ZBTB16, DOCK9, TKT, ABCC5, FMO5, TIMP3, QPRT, ROBO1, ADAMTS1, TPST2, FOS, FUCA1, PGAP3,
RAMP1, MT1M, ATP6V1D, CLDN10, KCNJ15, WNT5A, SERPINA1, HSPA1A, PLTP, SLC24A3, FILIP1L, GPX3, TRIM2, TMEM100, ALDH1A2, GABARAPL1, DDIT4, AKR1C2, ACVR1B, ETV1, BLNK, MFSD1, BUD23, IRS2, ADM,
FXR1, TESC, MAOA, MPP1, COBLL1, TPP1, GNE, PLPP1, FAXDC2, APLP2, MOXD1, CEMIP, RASA4, CALCOCO2, IL7R, P4HA2, CYB5R3, HLA-B, MYLK, KIF3B, DLC1, PID1, MAP1LC3B, COLEC12, CTSE,
ZCCHC14, FGF13, FCGR2C, ANKMY2, RGS16, LYZ, CTSA, TM9SF3, WIPI2, COX7A1, TFPI2, FOXO4, THBS2, BTG1, CEP57, ABCB6, IPO13, SPRY1, HERPUD1, NOTCH2NLA, FN1, GBE1, POR, GADD45B, DMBT1,
VCAN, PTPRD, SERINC1, MS4A6A, HBEGF, DEPP1, EMC3, MGP, CYP1B1, NT5E, FRY, NEU1, CLU, CCDC28A, UGDH, HLA-DRB1, PLAAT4, ACSL1, CPVL, HMOX1, GRB7, UST, TNFRSF11B, TMT1A, OAS1,
SPARC, FADS1, PDIA3, P4HB, ADCY9, CADPS2, UBE2L6, DNAJB4, AFF1, LPAR6, UCHL1, DKK3, PFDN5, YPEL5, HTATIP2, SERPINA3, UBR2, LMO3, ECM1, KCNJ16, S100P, TM4SF4, PROM1, S100A8, PTCH1,
ALDH1A1, SIGLEC1, CYB5R1, ADORA3, CD163, AKR1C3, GLUL, NR2F2, CAP2, TGFA, F13A1, TENT5A, GNAS, TFPI, PTPRG, SAT1, LDHB, PAPSS2, MBOAT7, HSD17B2
